Organism: Homo sapiens
Source: Enrichr library Sciplex Drug Perturbation Signatures 2025
Set type: genes differentially expressed after treatment with a drug or compound
Resource: https://jaspar.elixir.no/

Up-regulated or higher (498):
TAF1, SLC2A1, RPLP0, WBP2, PIGL, YEATS2, LTBP1, TGFB1, TNRC18, CALU, PTPRJ, ASCC1, SMG6, LAPTM5, LSG1, MARK3, EHMT1, MYL4, XPO5, CTSC, CHD4, CC2D1A, PTPN11, PKM, DNM2,
LDLRAD3, TRANK1, PITHD1, HLA-E, CAMTA1, RPS8, CFAP97, ADAMTS14, ATN1, PHTF2, SPTLC2, COPB1, NEK7, MFSD12, KEAP1, TSEN2, FHIT, BCL2L1, CHD9, CREB5, PIK3C3, DARS1, FBXL20, SQSTM1, PPP3CB,
ZNF100, UBR4, DLK1, LATS1, PSMA1, STING1, PFKFB4, PDIA6, HELZ, ZC3H18, HSPA9, ASCC3, MACC1, ZBTB35, TMSB10, CALR, MED15, SRRM2, PBRM1, CDK6, PDLIM5, STAT5B, SUGP2, DHCR24, AFTPH,
PRAME, NUP35, HECTD4, FANCD2, STMN1, DNASE1, ALDOC, NFIA, TYMS, RACK1, ZNF445, WRN, RPLP2, TRAK2, TNFRSF1B, RPL23A, UBR3, KDM4B, WAPL, TMEM41A, PLEKHA5, DNAAF9, ERC2, SSR3, NDUFS1,
ULK4, SEC31A, RPRD2, KDM4C, SLC2A13, ELAPOR2, NUCKS1, FLNB, ANK1, HBG2, CCDC91, THAP7, FASN, MPRIP, TMEM267, TMBIM6, RNF103-CHMP3, ENO1, MRPL13, PPIP5K2, SIAH2, SEC24A, RSBN1L, CMC4, XRRA1,
DNAJC16, HCFC1, LRCH3, GSE1, UBA52, RSL1D1, MTHFR, SCMH1, GLG1, GNG5, HIP1, TPX2, NCAPD3, CENPB, JARID2, RESF1, CHML, CNTRL, RLF, ZFC3H1, POM121C, RBM10, DHX29, SEC63, ZNF791,
NUCB2, USP54, ANK3, ZSCAN12, AFF1, PRP4K, TXNIP, NCAM2, ZSCAN21, SF3B1, R3HDM2, YIF1B, SIL1, WDR13, AGO1, MMP12, CHPT1, UBR5, TTI1, USP24, TMED9, POU2F1, ACVR2B, DNAJC5, AKAP11,
ELP2, U2SURP, PRRC2C, MEF2A, IGF2BP3, FLNA, SLC4A2, PHF19, RAB27B, BLMH, ELP3, GLCE, CEP85L, BAZ1A, NPL, ERC1, SH2B3, COPG1, FLOT2, LCP2, NKTR, SBNO1, NME6, ADGRB3, SCAF1,
DNAH14, CREB3L2, ADCY8, YTHDF3, NCOA6, RPL19, SLC30A5, RNF138, LUC7L3, MCM10, SNRNP200, GAPDH, MSN, ASXL2, MAP3K20, PHF8, P4HB, ZNF143, CREM, SFPQ, CNOT2, PSEN1, DHRS3, DMD, PITX1,
MTDH, UBC, GPAT3, KDM2B, ZFAT, PGPEP1, NCOA1, CDK5RAP2, SRSF4, TAPT1, NCOR1, PIK3C2A, CBX3, RPL35A, UBE2I, KIDINS220, PTEN, GATA2, TTC3, TMCO1, RPS12, LCOR, VIM, DCAF7, MYO18B,
SSBP3, FAM222B, SET, UQCRC1, LARP4B, LMAN1, IQGAP1, ZNF3, RAP1A, CLPX, IMMP2L, SRGN, SRSF11, FBXO11, MICU1, EDEM3, CUL3, PPT1, SFTPA2, PHC3, PRKAR1B, BPTF, N4BP2L2, ATXN7L1, ROCK1,
GTF2F1, IGF2BP1, PABPC1, RSRP1, MGA, CEP350, MGST3, CHCHD3, HMOX2, OSTM1, CHD1, SMIM8, BDP1, VPS26A, PCGF6, COG5, MASTL, DHCR7, HMBS, HERC1, PDCD11, UNK, PHB1, LPIN1, LMNA,
SLAIN2, RBMX, SLC35F2, EPB41, KMT2A, SAPCD2, DESI2, RPL26, PIP4K2A, P2RX1, ELAVL1, HSP90B1, AGPS, NUP62, ARHGAP6, BMP2K, GNAI3, RAB3GAP1, LDHA, TCF25, PARP1, STAG2, MAPRE3, LOC112694756, PPFIA1,
EDC3, BLTP2, CAVIN1, FTL, TMEM131L, IRAK1, VOPP1, RPS5, AKAP10, DENND4A, RHD, PSMD1, TPR, SAMD8, THOC2, COX6A1, TBC1D5, INSIG1, RPLP1, TAOK3, KLHL22, HIVEP1, PDS5A, NOP58, ZNF638,
RPS2, DCTN4, RPL15, TRAK1, DDOST, NFATC3, ST3GAL2, DHX9, RPS9, YME1L1, SLC25A37, SPRED2, ZMYND8, RABGAP1L, ROBO2, CAMKMT, BSG, FERMT3, ELP4, ATP11C, SSR2, PCMT1, USP49, GPHN, SMG5,
REPS1, FAM117A, ANXA11, MUSK, BABAM2, SSH2, RETREG3, EZH2, RIC1, PHF3, SSU72, SPAG9, VPS13A, ZNF623, THRB, EPS15, TLE5, CD53, EIF3A, SMURF1, NUCB1, RPL14, TUBD1, RPS3, TRIM28,
ZBTB40, TPI1, SORCS1, ZBTB20, OS9, MYH10, KAT6A, NIPBL, DNTTIP2, SELENOF, EXOSC10, NCKAP1L, WEE1, TTC27, PDPK1, PRKDC, GALNT1, TLN1, ITGA5, MAPKAPK2, CTSD, DYM, USP4, SCD, PRKAR2A,
WSB1, MAP3K1, UBXN2A, PIK3CB, TTC28, NDUFV3, RELN, PDIA3, GOLGA2, RNF111, STK40, CEP135, CALN1, STAU2, ST13, OSBPL8, WDR12, KCNK5, TBL1X, LARP1, VEGFA, BRCA2, FBL, ZFAND6, CAPZA2,
ZKSCAN1, HOXB4, ST8SIA6, FBXO28, TTLL12, CENPC, SORT1, SNX13, KLF3, ATP8B2, ANO6, SEC62, ISYNA1, TUBA1B, MBOAT7, TFR2, HSP90AB1, ITPR1, ARHGAP24, ACSS2, UPF2, XIAP, VARS1, TRPS1, SOS1,
ELOF1, RBM5, PTP4A2, COQ4, CNST, RAI14, MAP3K14, LIMS1, EIF4G1, TM2D1, OXSR1, CCT8, COX6C, IARS1, SLC2A3, RPSA, MINDY2, TYW1, LINS1, TENM1, PIEZO1, CTSH, PCF11

Down-regulated or lower (498):
SCARB1, INPP4A, HCFC2, PIP5K1A, FXR1, DEAF1, DGCR2, USP34, SUPT3H, TMEM50A, FASTKD1, CRY1, JMJD1C, BIRC6, OTUD7B, ARL15, SLC5A3, OSBP, PTGER3, NFAT5, SCAF8, SSR4, GDNF, MTOR, HMMR,
GATAD2B, CMTM4, TBC1D22B, PCDH9, CSE1L, AHSA1, ELOVL5, TAF3, GDA, SUN1, MECP2, SMARCA2, TBL1XR1, ARHGEF6, SLC25A16, PPHLN1, VPS35, MGRN1, NFYC, GPHRA, TXNRD1, PHYKPL, EIF4EBP2, DCAF1, AGAP3,
NEK1, GPBP1, RBM26, BNIP3L, RUFY2, FBXL18, ATAD5, SKA2, ACBD6, CEP295, NDUFS4, PDXDC1, CHAF1A, ATP13A3, WDR33, TCF7L2, PARVB, VPS72, DCAF6, PEAK1, INTS6, SIK3, CDCA8, STRBP, SOAT1,
PIGT, YES1, LBR, RNF216, S100A11, PRKCA, AKAP9, SEPTIN6, ABO, GAB2, ARID4B, GOLPH3L, RERE, MPZL1, MKLN1, PTPN12, PCCA, CAPRIN1, SLC20A2, ACTN4, GNL2, ABL2, KAZN, KRIT1, ATG7,
LUZP1, DOCK8, MBNL1, RHOT1, DOP1A, COMMD10, CCNY, FBXO42, ANKS1A, ITFG1, CFDP1, TLK2, PANK3, ZFPM2, UBAC1, NCOR2, PDXK, HAT1, DIAPH1, ABCF1, FBXL13, UBXN4, PRPF8, OIP5, GSK3B,
CXXC5, KIF4A, KANSL1, SEPTIN9, ELF2, PIKFYVE, AP3M1, MYO19, HNRNPD, ERI3, HSPA4, ADGRV1, MOB3B, H1-10, DNA2, FOXN2, SLC25A17, ARB2A, MACF1, SEMA4B, GTF2IRD1, PPP1R21, GNPDA1, DDX46, UXS1,
AOPEP, RNF213, CCT3, FANCI, AIG1, TBK1, CSTPP1, NR2F2, S100PBP, TOP3A, CDK13, TRPC4AP, TIMP1, BCR, NR3C1, MAP4, SLC39A11, NT5C3A, AHCYL2, PPP6R2, UBOX5, ANKRD27, KCMF1, YY1AP1, DOCK11,
PHKB, L2HGDH, TPST2, EVL, ZNF124, CEPT1, DST, TJP1, CANT1, GNAQ, AFG2A, OPHN1, ZNF254, UBE2K, ZNF276, SPPL3, BRWD1, B4GALT5, CNOT10, RNF144A, CAMSAP2, MAPK14, SGMS1, NCOA7, CTNNA1,
FBXO17, GULP1, MYO9B, KTN1, OGDH, HBE1, IPO9, SNX24, PUM1, CD44, KATNBL1, WDR7, RPL18, DAAM1, RICTOR, CDC14A, FUCA2, WDR44, NAP1L1, BRPF3, RAPGEF2, SRPK2, USP33, HSP90AA1, QKI,
HMGCS1, WDR4, BTBD7, KIF13A, GTF3C1, SCAP, RPAP2, RTF2, MAP2K1, ZC3HC1, YY1, UBE2G1, NUFIP2, CPQ, CRADD, EXOC2, MYO1D, INTS2, TAF4, SLC6A6, UIMC1, NUP93, LRP8, ALDH1A2, PTBP3,
TRIM44, UBR1, PSMD5, NUP155, RRP15, SCFD1, ST6GAL1, TOP2A, MSL2, ARHGAP17, ANKRD17, ACIN1, NDC1, NPAT, SLC38A1, NCAPD2, ATXN2, UQCRH, ARID1B, PLCL1, EIF2AK3, SLC25A21, ARID2, NETO2, MTM1,
GOPC, NRBP1, BCAP29, PSMD2, RBM19, AK1, CMPK1, SHPRH, SULF2, DYNC1LI2, FAM13B, ZNF652, CLTC, CERS6, HDAC8, MIA3, NIBAN1, FNDC3B, CTDSPL, SDF4, TGFBR3, FGF13, FAM193A, CBFA2T2, MAN1A1,
BCAT2, PRKCB, GCLC, ARK2N, CTBP2, MDM2, PPM1E, ANAPC5, NCK1, CAB39, KIF14, NR2C2, VHL, RBM33, CFLAR, DSTYK, WAC, SSBP2, ZNF318, MAP1B, ZNF367, CORO1C, ERI1, PAN3, TCF12,
IP6K2, SF3B3, SEC11A, MORF4L2, MRPS27, TYK2, SLC35E1, SRPK1, WDPCP, PHF21A, SMCHD1, TFRC, ICE2, GCC2, DDX50, TRAPPC8, PTPRB, PBK, FAF1, UBE3D, CYRIB, FDPS, FTO, HP1BP3, LARP1B,
TMEM230, ADAMTS3, LRRC61, DOCK9, PAFAH1B2, LRBA, NAA25, TRAPPC10, KIF1B, POLG2, MAP3K3, HAUS6, SMYD3, ADGRE2, ACOD1, GOLPH3, SUCO, PUM2, HBZ, BCCIP, MEF2C, ITCH, DENND1A, PLAGL1, SLC44A5,
GGA3, FBXL5, LDHD, BTRC, ZSCAN5A, SPTBN2, DNMT1, MAML3, PDSS2, PPM1F, RFX2, PUS7, DCHS2, SRSF3, PHIP, RABEPK, TAOK1, MKI67, PPARGC1B, IP6K1, PRDX1, MTR, COP1, ZBTB38, SLC1A5,
RBBP8, CCDC88A, SIPA1L3, CSNK2A2, ANKRD11, R3HDM1, SNX6, POLA1, BIRC5, LMTK2, PPP2R5E, POLR3E, CCNL2, RAB3GAP2, MSH3, ZYG11A, ARGLU1, CTCF, CUX1, ESRRB, ATG10, PCSK7, FOXK1, DCP2, GNB1,
VRK1, ZNF326, GAN, FANCL, UBE4B, RAD9A, HDAC4, CDC42BPA, PROC, GATAD2A, ARMC8, ASPM, STRN3, KLHDC10, HNRNPA3, CNOT4, POLE2, CCDC57, NUP107, ZNF346, EIF2S3, DNAJC6, CUL4A, IGF2BP2, SREBF2,
SMAD2, FYCO1, GALNT5, SND1, MAST2, CLASP2, EIF4G3, MCAM, SLCO2B1, MYO3B, PIBF1, LRP12, FCHSD2, HROB, PPRC1, TSC22D2, KRT8, PAXBP1, RHOH, PEX14, PDSS1, RPL22, HNRNPF, ECPAS, KIAA0232,
TMPO, SIPA1L1, PTK2, LRRC41, MARCHF8, TMEM63B, PRKAA1, SACK1A, AMBRA1, USP39, LUC7L, TAF15, PHACTR4, TMEM59, FOSL1, MTHFD1L, CHD7, USP32, CUL1, MTFR1, UBR2, KIAA0319L, TRIM33

Gene list: K562 AMINOGLUTETHIMIDE 10UM 24H
